Organism: Homo sapiens
Source: Harmonizome dataset Carcinogenome Chemical Perturbation Carcinogenicity Signatures
Set type: small molecule perturbation
Association: gene-small molecule perturbation associations by differential expression of gene following small molecule perturbation
Measurement: gene expression by L1000 assay

Increased expression (1000):
E2F2, P4HTM, JADE2, ALDOC, DNM1, PPP1R13B, TBPL1, GJA3, FRS2, ZNF460, KMT2D, GPR68, TSSK1B, SLC2A4, TEX28, HTR5A, BACE2, SHH, ZNF549, HTR1B, TRPC7, H1-1, EMC10, HSFX2, UBQLN2,
CETP, NEUROG3, COQ8B, CBR1, AFF3, BMP3, P4HA2, KIT, TAC4, NMUR1, POU3F3, SPATA31A3, MCOLN1, CSK, DHX29, SATB1, ITGB8, CASS4, FGF8, CRB1, TEF, MPIG6B, ADGRE5, GNAI1, PRKCE,
GRK1, INPP4B, RPL39L, SCRT1, DYRK3, PRKCQ, PRKCD, MROH7, AANAT, POU3F4, SUV39H1, CHRNA4, LCN2, ANO1, HOXB8, EVC, INSL6, GPER1, BMP8B, OMP, PCDHGA11, NPBWR2, MTRF1L, BTK, CLDN14,
OR10H1, GNAT3, NEUROG2, NR1H2, ABCC5, HOXA2, MLLT1, NPY4R2, FSCN2, GFOD1, MYH13, OR3A2, NFKBIB, CAPN11, TULP1, MAGEC3, EFNA2, GABRQ, TAAR5, HCRT, RAB40A, FCHO1, HSD17B3, TRHR, LOC124900193,
NEU2, EML3, PDE11A, OR1D4, CABP2, WDR7, XCR1, GAA, TGFB3, TACR3, WNT7A, MELTF, PHF13, SSTR1, PRAMEF12, IL12A, GRIK4, CHRND, SRY, FGF23, HES2, FOXD2, SNCB, GHR, AFDN,
CDK5R1, ANO10, NANOS3, TEC, GPC1, GLI2, RASL10A, OCM2, KANSL3, H4C7, ATP8B3, SLC26A1, NOTCH1, OR2F1, CAPN1, ZNF407, GPATCH1, FOXB1, P2RX3, PPIL6, MAMLD1, TANC2, KCNG2, ABL2, HTR3B,
PAF1, NEU3, BMP15, DMTF1, POU6F2, OR7A17, IFT54, NHERF2, PIK3R3, ZFY, KCNK13, ACOXL, EPHB1, LRRC3, KISS1, NECTIN1, OR2J3, GSC2, STK10, ST3GAL5, ALX4, CDON, MYLK, PARD6B, ZNF682,
FZD8, PRAF2, NTSR2, MC3R, C2CD2, ATAD5, KLK15, UCN, NRDE2, TBX5, HCRTR1, PRRG3, MTERF3, DOT1L, TESPA1, DUSP4, PDE6B, SIGLEC8, APOL5, LMTK2, CYP4F11, CFHR5, SNTG2, CBX2, ZNF343,
ZNF34, BMPR1B, KCNQ4, MKRN3, UBE2L6, ACVR2B, IL4, AMHR2, CHMP6, STIMATE, FBXO24, AOC2, CACNA1E, CCNK, AGL, ZNF254, GPR173, PTH2R, SLC24A4, GLRA1, IKBKB, BCL11A, SOX1, ASB4, ZNF749,
CIAO3, LGALS13, FAM90A1, CLUL1, NMU, CDY1, PRICKLE3, INSL4, NTN3, CDK6, HS3ST3B1, EMX1, NOX3, POLD4, PBOV1, PSPN, PRDM9, CDX4, ELOA2, HPGDS, TCEANC2, MEPE, POU4F3, TMEM223, FOXD3,
THSD4, GRIN2D, PLA2G2F, PPARG, ZNF257, ADRB1, SOX14, SQOR, IQSEC3, MCTP2, NRG2, OR1E1, GP6, PIK3R4, BRDT, CDH20, MAP7, CNOT4, TCEA2, PITPNM3, VN1R1, NR2E3, LOXL1, TMPRSS6, ZNF37A,
OPN1SW, SART1, CHD6, ZNF282, POM121L2, ST8SIA2, FN3K, OPRD1, ZNF280B, ZNF780B, KRTAP2-3, LBX1, PPARD, WNT3, TDRKH, TPSD1, HMG20B, OR7A10, IRGC, KCNH1, GRM1, PARP1, HCN4, GRIK3, SNAP25,
TAS2R13, CACNG2, KLHL11, CNPY3, VHL, ALK, SPICE1, NR2E1, MTMR7, NDUFAF5, AVPR1A, GIPR, EPHB2, LRRTM2, CHRNG, DGKB, QSER1, TREX2, SHOX, PSMB8, CNPY3-GNMT, FAAP20, OR10J1, JAK3, PRDM5,
PDE12, COLQ, KRT35, C5AR2, CNGB1, EHD3, RAPSN, NTNG2, ZXDB, IFNA1, PPP1R37, OR2H1, FSHR, RAD21L1, ZBTB7C, KIF26B, C8B, GHSR, KIAA0040, SLC27A5, FAABTP, NR5A1, KHDC1L, FEZF2, OPN1MW3,
TBXT, MCHR1, DNMT3L, P2RY4, SSTR5, ATXN3L, OSBPL7, CCDC87, CRYBA4, DCAF13, GNAT1, ZNF80, OR1A2, CCKAR, CABYR, BARX1, ZNF585B, KCNV2, OR10H2, NXPH4, EYA3, PHKG1, NFKB2, SSTR4, ETV2,
PACS1, HGFAC, GHRH, PFKFB4, BEND5, MYO3A, SPMAP2, IL22, NTRK1, NTN1, MTMR10, FAM20B, IL5, ADAM11, GNAT2, PREX2, PRAMEF26, GADD45G, CYP2R1, PEX5L, ADRA1A, S100A5, XIAP, DRC11, RCVRN,
DDX6, KCNH6, HIC1, KAT6A, FGF22, MAGIX, PCDHA10, FGF16, PRR14L, ADRA1D, AP4E1, CNKSR2, CDH22, PAPOLB, DRD5, IFNW1, PLEKHH3, TIGD6, BUB1B-PAK6, CELSR1, SMPDL3B, PRKN, MLNR, GJA5, PMAIP1,
GRIN2B, RFX1, LATS1, KNL1, GCM2, HAND2, OR10C1, DUSP21, OTUD7B, ADAM20, PLSCR1, IFT140, BMP10, CFAP46, WRNIP1, CDH9, ADRA1B, PTPRT, MASP2, EID1, SSX1, CCDC85B, MAP4K1, GTPBP10, GPR4,
LOC107987479, TSSK2, GABRA3, OVOL3, GUCY2F, GYS2, ASCL2, GFM1, SLC22A13, AKAP5, FOXN1, ANKRD34C, ZNF225, ASIC3, MSI1, KRT3, PKD2L2, SCRN1, ERN1, HOXD12, BSN, NKX2-5, WNT7B, EXOC6B, TAS2R7,
WNT6, SEMA7A, INSRR, HCN2, IRS4, PRLR, KCNQ3, NANOS2, GNRH1, NEUROD4, SOX18, MYT1L, PEDS1, THRB, ZNF221, IRF5, TSKS, ZXDA, PRKAG2, OXCT1, NFIL3, DDI2, AGBL3, SLC5A2, ABCB11,
LUZP4, SLC6A7, KCNE1, FGF5, RASSF9, ZNF442, ACR, TAS2R4, ONECUT2, HOXD3, ZNF507, CD22, CRYGB, CDKL5, MYH7B, F13B, BTNL2, DTNB, CNTFR, ZNF613, FPGT-TNNI3K, SLC8A2, CXCR4, EIF4A3, SETD2,
RYR2, TBX4, CYP2E1, NYX, P2RX2, NPVF, ZNF550, ZFP2, TEX12, PSORS1C1, BRS3, RASSF8, E4F1, ARHGAP28, TRIM46, ATP2B3, NFIX, KCND1, SLC6A9, KCNE2, ZNF81, VIPR2, UCP1, FBXO38, CNTN6,
GPR132, PRSS50, OPRM1, TSPO2, VAV1, RXFP3, ZNF214, SMR3A, NRCAM, PRUNE1, ADGRF1, SLITRK2, PRKCG, NOVA2, TNFRSF8, RUNX3, PLAG1, TREML2, GPR27, TLX2, ANGPT4, ESR1, CYSLTR1, ADAM18, CPSF4,
KIF24, TBL1Y, TRPC5, COL19A1, INO80D, ZNF771, POU1F1, MTHFR, EFCC1, EXTL1, KRT75, ANP32D, OR11A1, IMPG1, IL36A, MYH4, CACNA1B, CRYGA, BTBD8, ADAM29, KRTAP1-3, CRHR2, ZNF287, TAS2R3, PITX3,
GRIA3, PPIAL4H, PAQR5, OR2F2, USH2A, AIPL1, CFAP68, CLDN11, EPB41L4A, CCDC144A, USP29, SLC16A8, MBNL1, NEUROD2, TCP10L, PKLR, RBPJL, H2BC15, AVPR2, IL22RA1, ZNF132, FBXL7, SLC34A1, NGB, IFNA5,
LGALS12, ELAC1, GPRC5D, SYN1, MGAM2, CACNB4, SPATA1, AFF1, NSUN7, TRPV4, TLL1, ST7L, GALR2, NOL10, F7, DRP2, CCS, GABRA1, EPCIP, H2AP, KCNJ3, CHRM2, TNFSF11, AMELY, BICRA,
SLC35A3, OR7C1, MTMR3, TFR2, FUCA1, CD226, SOX21, IGFBP3, CRYGC, PCDHA3, SLC13A4, OR2J2, MAGEB3, CASK, SLC22A7, TSC2, SYNGR3, DAO, ARL4C, PAPOLG, H2BC11, EZH2, DOC2B, H3-4, H1-5,
ADCY10, UTY, OR3A1, MEST, TTC22, ZNF675, KCNJ9, ZNF362, CMA1, BMP8A, HLA-C, HOXB1, CHRNA2, BCL2L10, SPON1, GTF2IRD2B, IFNA6, LHX5, SLC9A2, ASIC4, HTR7, FEZ2, SCN3B, TIAM1, FGF6,
NPR1, LMF1, MBTD1, TUBA8, ASXL3, PTTG2, IL25, CEP250, PLA2G2E, PPFIA4, CABP5, PCDH11X, MSH4, PHEX, RHBDL1, TAB1, PHF24, OR12D3, LCN1, STMN3, MAP4K2, PCDH12, DRD3, CRX, GCM1,
NEURL1, HROB, FETUB, KRT12, ZBTB3, GP9, OBSCN, APOF, FSTL4, PHAF1, ONECUT1, RNF17, MAGI2, PLSCR2, GCNT4, STX1A, OR2B2, PPP4R4, DIRAS2, TBCEL, PSG11, PPARA, SCN8A, CFHR3, ATG10,
PRH1-TAS2R14, IFNA2, TMPRSS2, SYK, HEYL, BIRC7, NHLH2, AMOT, BFSP2, JPH3, LINC02854, IL12B, GUCA1B, CHRM4, PCDHA2, IL13, ZNF471, EPB41, SHANK1, GEMIN7, PTK2B, PPARGC1B, KCNC1, PRKG2, AGTR2,
LY6G6F-LY6G6D, SPATA31C1, IMPG2, ITIH1, DEFB126, NDST3, ZNF235, CSDC2, PCDHGA1, ANGPTL3, OR10H3, ADCYAP1R1, GPR75, ZNF391, DUSP14, LALBA, RFX4, INPP4A, AFF2, NR2C2, DNAH2, ABO, MSTN, TP73, ACTL6B,
PLEKHA6, ZNF440, GRK4, TBC1D17, CABP1, NOVA1, PON1, KRTAP9-9, KRT36, MTSS2, DTX2, EPHB6, PLP2, DGKE, GHRHR, NYNRIN, LZTS1, HCLS1, GNRHR, CATSPERG, GPR17, MASP1, SEMA3D, ZNF674, RAVER2,
INCENP, ANKRA2, CCDC121, MPL, SMG1, DYRK1B, WASF3, CRYBA1, TNFRSF6B, TNP2, RGL4, MEF2B, KSR1, H2BC17, H2BC6, NSD3, XYLB, FRMD1, SH3PXD2A, CCND1, DGKQ, SPO11, KANK3, LRIT1, ZNF345,
B3GAT3, LCOR, SNAI1, DCAKD, KCNA10, PDE6C, IL36R, ZNF155, PADI3, POU3F2, RFX3, ENTPD5, SOX30, ADGRB1, PAFAH2, TAAR2, PRDM8, COL6A1, SLC6A11, FBXW10B, PRKG1, ZNF157, ZNF821, CC2D1A, FOXF1,
GJA9, COL8A1, TACR1, CLCN2, PRDM13, ARPIN-AP3S2, HDGFL3, STAT5A, ZNF260, PTPRR, LRRN2, MAPK4, GBX2, FCN2, MTNR1B, LRCH1, TMPRSS5, CBARP, MKNK1, CCIN, CHRD, ZNF208, RNASE12, LINC02210-CRHR1, DLL3,
NIPAL3, PCDHGC3, TNFSF14, TEP1, KIF25, GSTT4, MAP2K7, IGF1R, N4BP3, DEPDC5, ADARB2, ATP1B4, TBR1, CSF1, ST8SIA3, KCNA3, SV2B, DRD2, DLGAP2, TAS2R16, WDR91, AKAP6, OR2W1, BRSK2, A4GALT,
PDE3A, TBCD, MAGEB1, GPR85, GRIN2C, HID1, SCN10A, LECT2, WNT2B, GAPDHS, ZNG1A, PURG, CFAP43, SPIN2A, RORB, IFNA8, NR1I3, LAMB4, GNG13, B3GALT5, MMP27, GJA8, KLK6, WNT5B, FAM13C,
CARD14, CHRNB4, LOC107985101, NKX6-1, SPIDR, ELMO1, PDHA2, LRTM1, NPPA, MRTFA, NMBR, F2RL2, CHRM5, IKZF2, KLRC4, PCDHGA10, KLHL1, UNC93A, PLA2G6, CEP41, KCNJ13, POLM, TBX1, WNT1, SPTBN5,
CYP4F2, ADGRB2, TNK1, SCN7A, PDE6H, DAZL, MAGEC1, COL4A6, GPR22, GPR50, TLL2, EGR1, PRRG2, SEC14L4, ZMYM6, SGPP2, IBSP, ANKS1B, CROT, GML, ATP2B4, CD180, TULP2, GPR32, TCIRG1

Decreased expression (536):
TCFL5, BZW2, C2CD5, ACOT9, CDC20, PPP2R5E, DECR1, COG2, TIMM9, TM9SF3, GOLT1B, CDPF1, SCAND1, GTPBP8, CHMP4B, HACD3, ETFB, PPP2R3C, EXOSC8, SNRPC, CDKN1B, FASTKD5, TES, PTPRK, FBXL12,
NUP93, NCK2, ADI1, USP6NL, KDM3A, VAT1, FAIM, CDC25B, TCTN1, FABP5, RPIA, MRPS16, TARBP1, SNX6, IARS2, SLC7A5, UBE3C, LDHD, SLC5A6, TLCD3A, ZMIZ1, KHDC4, DNM1L, ISOC1, DHRS7,
TXNL4B, SLC25A13, NR2F6, CD58, ENOPH1, TM9SF2, ABL1, RPN1, NUTF2, PSMG1, ANKRD10, NISCH, HERPUD1, PROS1, WASHC5, NCK1, URM1, CHFR, MNAT1, DSG2, HAT1, NDUFA9, ST6GALNAC2, MAPK13, YARS2,
PCCB, H2BC21, TATDN2, HSD17B11, ECD, CBFB, IGF2BP2, PHF2, SLC25A32, HEATR3, SLC31A1, BPHL, TXNDC5, AURKB, HNRNPK, KIF14, TBC1D10C, CHIC2, TAF11, FDX1, DDX47, CCNB2, APH1A, HOXA5, SMIM10L1,
DNAJC9, TIGAR, M6PR, CDCA3, FPGS, ERH, BIRC2, LYRM2, SPRY2, POLR1G, ISCA1, PDSS1, STK16, CNDP2, S100P, PHKA1, STT3A, SEH1L, GATB, MRPS10, TMEM109, CHEK1, NAA35, XPO7, TTC27,
ZDHHC7, ZNF140, KPNA3, SMG8, MAPK12, DUSP3, MTMR6, TERT, ACY1, WDR12, HIKESHI, MRPL34, TIMM17B, ASCC1, DENND1A, EEF1E1, SMU1, SUPV3L1, MAPKAPK5, DDX19B, PROSER1, LAPTM4A, MRPS18A, RMDN1, ERGIC2,
OSBPL8, TFDP1, RALB, SEPHS1, MRS2, TNFRSF21, INTS12, PLEKHA5, FHL2, SESN1, DBR1, TMEM38B, PPM1H, STXBP2, TRAPPC2L, AGPAT5, ARGLU1, ALDH1A1, EXD2, JOSD1, TDP1, DEK, TOM1L1, PAK1IP1, KIFC1,
SUPT20H, VPS26A, NUDT15, RPP30, CCNA2, POGLUT1, CENPE, DUSP6, CWF19L1, GDI2, SCFD1, PTK2, RBBP4, USP13, ALG5, MTG1, EIF2S3, MTRR, MED21, CRTAP, DAPL1, TMEM268, MYH2, PRPF38B, SINHCAF,
DENND2D, POLR2I, ENY2, PSMA3, RNF139, PLS3, TSPAN14, SLC7A7, DPYSL2, CRYZ, MCCC1, PRPF4, COLGALT1, FUS, DOLPP1, GTPBP3, NUCKS1, GMNN, SFXN3, HBEGF, AGMAT, IST1, GRWD1, CRY1, DDX19A,
NGRN, USO1, MAD2L1BP, TNNI2, GAR1, USP1, SLC39A1, MTFR1, MELK, SSR1, UAP1, NIP7, MED28, NPM3, TOB1, TIPIN, ARL6IP1, PMPCA, AZGP1, ACTA1, SEC22B, G3BP1, MOSPD2, PTGES3, PSMD7,
TXLNA, PLEKHA1, RNF4, ORC6, MORF4L1, IL32, SYNJ2BP, TMBIM6, TCERG1, POGLUT2, SPTLC1, AKAP8, RCOR3, TNNC2, STYXL1, CIAPIN1, TOMM22, MACROH2A2, HEBP1, INTS13, LYZ, POLE3, NRBF2, ATP6V1G1, CREB1,
SHTN1, FXR1, SYNCRIP, PPIB, HNRNPH3, INAVA, SLC36A1, IER3, NDUFB5, FERRY3, MCUR1, MRPL33, ZWILCH, CTSE, COCH, PPP6C, MRPL57, RABEPK, ETNK1, ZNF593, NTAQ1, HSPA1A, ECHS1, PRCP, DNAJB1,
SMNDC1, ENAH, B4GALT4, NDUFB4, IPO4, CZIB, UCHL3, G3BP2, SNRNP40, GNPAT, PARG, PMS1, BMAL2, UQCC1, AIMP2, CEP43, CIAO2B, COQ2, FARS2, ADSL, LSM6, NOP2, FXN, WWC2, CCT5,
ARHGAP9, MYL11, LSM5, CAPRIN2, DLST, ACTA2, GLG1, RAB5C, RPAP3, CSGALNACT2, EMC8, TEX10, IPO5, RBM7, TBP, BCL7B, ABI2, PRR7, HS2ST1, SUCO, HNRNPM, COA7, FKTN, ATIC, HEXB,
DHRS7B, SLC31A2, APRT, REXO4, SELENOW, PARP2, GMFB, TMEM97, MRPL42, PDZD8, DNAAF5, SNRPF, WDR77, NELFB, ANK3, CD164, GLRX3, ANAPC10, CRADD, ACOD1, CDC6, SDC1, PIGB, MAPK6, MUTYH,
SPA17, TTC13, DNAJC10, FYN, NAE1, SUCLG2, EPRS1, ZW10, UBA6, TPPP3, PTPRE, GABRP, CAPZA1, SOAT1, NOL7, TMX1, SH3YL1, ANXA5, TPM1, RIOX1, HSPA4L, PGLS, TP53BP1, ANXA2, ABCE1,
CCNA1, TMEM208, FKBP14, LYSET, AVPI1, LSM2, SLC39A7, HIF1A, WSB2, MYZAP, ISG20L2, SPRING1, LHFPL6, CLEC2D, ATG7, SRFBP1, S100A10, UBE2V2, ARF4, NUP54, NACC2, KANSL2, DLGAP5, ZNF26, PSPH,
PTPN3, PNO1, NQO1, DYNC1I2, DYNC1LI2, RBKS, PPT1, CENPN, ZMYM4, ST20-MTHFS, MTPAP, SLC35A5, POLR3B, TIMM23, EMG1, EXT1, ESRP2, MAIP1, PAQR3, MANSC1, UGGT2, GNA11, CREBL2, CELF1, UCHL5,
SLC3A1, DCTN4, WBP11, TXN2, DENND5A, HTRA1, STAT1, WDR82, APOO, NBPF10, MORC4, SURF2, CDKN3, UAP1L1, HSPA5, DDX50, MTA1, ANXA7, TFAM, MTO1, UBE2N, MRPS22, PDCL, SDC4, MRPS35,
IARS1, RAD51AP1, ITGB1BP1, TSPAN4, KARS1, ERP29, DCK, MTHFSD, ASAP2, ANP32B, GTF2F2, CRLF1, ELOF1, PPA1, GABPB1, PCSK1N, SERBP1, ANP32E, MTCH2, EPPK1, FOXK2, TOP1, CCNC, NDUFS5, RNASE7,
RECQL, COTL1, RIPPLY2-CYB5R4, EBAG9, COMMD8, HDHD5, NDUFAB1, CENPB, MICU1, TIMM44, NUDT21, SERPINH1, NDUFAF4, KLHL7, ETFA, TMED2, MB, MARCKSL1, TTK, ZNF586, SDAD1, SSR4, RFC2, CST3, PPM1D,
GCH1, MAP2K5, GALNS, PLAC8, ODR4, SMPDL3A, ABCA5, SMG5, UNC119B, TUBB2B, CHORDC1

Set: CRCGN011_HEPG2_24H:P03
dehydroepiandrosterone 10.0 um perturbation at 24 h in HEPG2 (Carcinogenome)
